CPC016 MCF7 6H-ag 592-10.0
Homo sapiens, Enrichr library LINCS L1000 Chem Pert

Set type: genes differentially expressed after treatment with a drug or compound
Resource: https://clue.io/

Up-regulated or higher (49):
AASS ADCY2 ADH5 ADRA2A AGK APBA1 ARHGEF18 ARIH1 ASRGL1 ASTE1 C11orf71 CCDC59 CCL25 CDHR1 CEP76 CEP85 COPS8 CPD CYB561 CYP2W1 CYP51A1 DCAF10 DMWD DPT DUS1L
EPOR ERG ERLIN1 FBXL12 FERRY3 FTSJ1 GAPDH HSD17B11 INF2 ITGA4 JUN PAX8 PKP3 PRCP PTK2B SLC14A2 SMNDC1 SNCA SORBS3 TLCD3A TRIM13 UBQLN2 ZNF821 ZNF839

Down-regulated or lower (13):
- CLEC1B (C-type lectin domain family 1 member B)
- DTNB (dystrobrevin beta)
- CCND3 (cyclin D3)
- ABHD2 (abhydrolase domain containing 2, acylglycerol lipase)
- NQO1 (NAD(P)H quinone dehydrogenase 1)
- ALDOA (aldolase, fructose-bisphosphate A)
- CYP1A1 (cytochrome P450 family 1 subfamily A member 1)
- CD7 (CD7 molecule)
- DRD1 (dopamine receptor D1)
- ZNF451 (zinc finger protein 451)
- KRTAP9-9 (keratin associated protein 9-9)
- KAZALD1 (Kazal type serine peptidase inhibitor domain 1)
- ALDH9A1 (aldehyde dehydrogenase 9 family member A1)
